Gene set: MCF7 PANOBINOSTAT 100NM 24H
Species: Homo sapiens
Database: Enrichr library Sciplex Drug Perturbation Signatures 2025
Set type: genes differentially expressed after treatment with a drug or compound
Resource: https://jaspar.elixir.no/

Up-regulated or higher (500):
MAP1LC3B, RPLP0, USP25, RNFT2, RNASE7, RPS2, GMCL1, LPIN1, USP9X, SLC9A1, PABPC1, ETV7, CBR4, INSIG1, HABP4, ZCCHC7, HIP1, TNRC6C, ORMDL2, ATP6V1D, FAM117B, WDPCP, DNAI1, TUBA1A, MPP2,
AP3S1, CEACAM20, MFSD8, MLLT3, XPR1, AFF4, ABTB2, ALDOC, KDM6A, MTHFR, TMTC3, SEC22A, LMTK3, GPR155, MIA3, PEDS1, SORBS1, KRT10, HSP90B1, GOLGA4, HEATR5A, RPL28, PPARD, NXN, TSC22D2,
STAU1, DHX36, TXNIP, SNX2, SND1, TRIM37, PLXNA3, DFFA, ATP6V1A, PPHLN1, NLRP1, COG5, TEX2, RBM6, TBC1D17, WSCD1, SIRT2, SLC26A5, POTEF, R3HDM1, SLC38A9, PCBP3, ALKBH5, STK24, LGALS1,
PARP16, SLC35F5, GNAI3, MMAB, RNF216, MYO9B, KPNA2, CADM1, RB1CC1, DENND2C, ACSBG1, PDE5A, HMGCR, TBC1D8, TRAFD1, NUMB, ANKRD50, ERI3, ERBB4, UBE2O, ZSWIM6, ACACA, CCSER2, PAG1, H4C8,
TNFRSF10B, NFATC3, ENOX1, H2BC15, CAMKMT, MCU, ATG10, STAT3, CALM1, TCN2, NFAT5, ARRDC4, MARCHF6, PIK3C2A, NCAM2, TMOD2, H2AZ2, RPL3L, SLC30A9, RABEP1, AKAP13, GOLM2, RPS19, H2BC5, SUFU,
UBE2E2, LMTK2, GSK3B, PRKCI, DPM1, MICU1, CGN, TEX14, NR6A1, CLTC, CSNK2A2, PLD3, PLEKHH2, AGMO, CCDC88A, TMEM135, YPEL2, UBL4A, VDAC2, MAP2K1, ATP6V0B, GLS2, DNAJC1, PIP5K1A, ATP6V0D1,
CYP46A1, ZFYVE1, ATP6AP2, CRISPLD2, FRYL, FTO, KIDINS220, UBE4A, TOR1AIP2, ACLY, DLGAP3, MICU2, MLF1, PCDH9, INAFM1, PRKCA, GNS, MYO9A, ATP6V0A1, GLYR1, FBXL2, UST, SPIRE1, OGA, SPATA17,
ESRRG, H2BC8, DENND4A, EFL1, ULK4, SMYD3, DOP1A, MORF4L1, CHURC1, MARK3, HM13, FBXO16, RPS7, TUBD1, RAB11FIP1, HYCC2, AMN1, CCNI, SRRM3, VCL, ZBTB20, RAB1A, TM7SF2, SEPTIN10, HELZ,
EXOC6B, UBR3, ELF3, EXTL3, KMT2C, MYO10, RPL32, GMDS, TTC28, CLPTM1, EGFL7, ZCCHC14, DNAH14, MRPS31, MAP3K13, PPM1D, EPPK1, AAMDC, ATP6V1C1, IDH1, KTN1, GNG7, HDAC3, SYDE2, ARK2N,
PTEN, KDM5B, AGTPBP1, PIAS1, EXT1, FERMT2, ABL2, CLASP1, RPS6KA5, DOCK4, TASP1, TTLL7, MBOAT2, SLC23A1, SFTPA2, PLS1, FOCAD, FAM91A1, LPCAT3, NBEAL1, COTL1, FBXO33, GCAT, TEAD1, HOMER1,
PGM2L1, CHKA, RALGPS1, SQSTM1, GIPC1, CNNM4, STK4, RAD9A, MAST3, OSBPL8, HERC4, VMP1, USP8, RAD51B, GATAD2B, FASN, SCGB1D1, HIBADH, SETX, EGLN3, DACH2, GPR137C, NME7, CERS6, RABGAP1L,
RPL18, PTPN13, ARMH1, SCPEP1, EML4, FHIT, THEM4, MYL12A, PEAK1, VTI1A, KIAA0319L, OSBPL9, CALN1, ZNF217, RPS12, SELENOP, ACSS2, MACROD2, PCYOX1, PSMD6, SLC12A2, SGPP1, SREBF1, ADGRV1, ORC4,
PTGR1, PHF14, COX7A2, FDFT1, NCEH1, RAP1A, UBA52, SAMD12, LIMA1, FGD6, CPEB4, NPC1, DNAH3, SKIC3, SEL1L, LDLR, KNTC1, FRMD5, L2HGDH, ERN1, CEP112, ARHGAP18, RPS5, CLU, SLC25A21,
PPP1R13B, H3-3B, ACSL3, HERC1, NFKBIZ, COX6A1, APLP2, ZKSCAN1, EIF2B3, RPS28, CLEC16A, IDI1, ADAMTS6, RERE, MNAT1, WWP1, ABHD18, NSMCE2, DAD1, DNAH7, ARF4, TMBIM6, MUSK, TPM3, CBFA2T2,
NRXN3, TRAPPC9, TYW1B, NLK, PKM, DDIT3, PLEKHM3, STAT1, NABP1, CLIP2, TXNRD1, SLC7A5, ACTG1, CUL4B, PCLO, MYH14, MICAL3, WDR44, METAP2, TAOK3, ARHGAP9, HSP90AA1, COL26A1, SSBP2, SOAT1,
DHRS2, FAM234A, AUTS2, TIMP3, EEF2, NBEA, TENM1, FYN, UACA, ARL6IP1, RMND5A, CGREF1, KIF3B, SH3GL3, HIVEP3, GDE1, NKTR, GM2A, SLC4A8, PICALM, ARHGAP26, CCNYL1, TMEM120B, SPTAN1, TMPRSS9,
ADAMTS17, SBNO1, CSRP1, ABCB9, WASHC4, ZHX3, FBXW7, NPTN, PSMD4, RAPGEF2, RBBP5, NCOA3, GDPD1, RNF19A, EEA1, PPP1R12B, CHPF, YTHDF1, WDR47, SKP1, RSU1, MBD5, DBI, ATP1B2, ROBO1,
GRB2, LRBA, AHNAK2, KIF3A, PTPN1, SCD, SLC35F4, SLC25A12, NEK1, MT1X, STXBP1, FNDC3B, CBX4, VGF, KLHL28, CALU, PPM1E, CCS, JPT1, SMIM8, ASCC3, H2AC6, FER, PMEL, HIF1A,
SSR1, RALGAPA2, USP49, ATP2B4, GCLC, CLCN3, ZFP90, KIF5C, API5, TANC1, KANTR, ASCC1, LOC112694756, MGAT5, MIPOL1, LRRC49, UBE2H, MOK, MAP3K3, RTN3, MLEC, CYTH1, WASHC3, EGR1, SENP5,
BOLA1, COPE, ATP1B3, APOD, ZER1, MANBA, BSG, DNAH12, MAN1A2, FAM120B, CEP290, ARL8B, TESK2, BTAF1, CTNND2, TKT, TRIM2, CNKSR3, SPAG9, POLR2L, SERTAD2, DYNLL2, PTGES2, SBF2, TMTC2

Down-regulated or lower (499):
SLC39A6, CANX, IQANK1, MACF1, ZFP36L2, SYCP2, SMIM14, LONRF2, SGCG, DICER1, SETDB1, NUP205, MALRD1, AREG, DCDC2, BRCA2, CENPP, WAC, RPS6KB1, SENP6, EMCN, CHD6, KDM2A, BPTF, PXDN,
GNAQ, ARSG, ASPM, NCOR1, BICRAL, CSDE1, WDFY3, UBE4B, APP, GFRA1, BRWD1, HDGF, CYRIB, DIP2C, SMURF1, NF1, GLG1, ESRP1, AGAP1, MKI67, LY6E, UBTF, EIF3B, ZNRF1, SDK1,
BCAS4, PRLR, LRIF1, NAALADL2, NOTCH3, MAP4, EIF4B, TOP2A, FBP1, ASH1L, CTBP2, DSPP, WWOX, CUEDC1, SMC4, CYB561, TP53, HS3ST3A1, FLNB, KCMF1, XRCC5, DSCAM, JMJD1C, PBX1, RNASE12,
FNBP4, SACK1B, SH3RF1, HNRNPU, ASXL1, NHSL1, ANKRD17, SULF2, TBC1D5, PRRC2B, PLCB4, DLC1, BCAS3, SCAF11, ARID1A, FGD4, MYO1D, PHACTR4, ZMYM2, TNRC18, CBFB, CUX1, PRR11, EPHA4, COP1,
ZNF148, GPC6, ENSA, CSE1L, SIDT1, SEMA3C, MAST4, RBM39, ACTN1, ELAPOR1, PGCKA1, BRIP1, LLGL2, DYRK1A, PRKCE, PAN3, PBX3, MGMT, GREB1, CLDN3, DIDO1, NPNT, JUP, GABPB2, NRP1,
PCSK6, TMPRSS4, DGKH, RFWD3, DYNC1H1, PCNT, APRT, TANC2, XIAP, PKN2, NALF1, DLG5, KAT6B, THBS1, CALCR, BAZ2B, VSIG10, MYOF, MAN2A1, SLC6A14, RPL30, TRIP12, ATXN7, R3HDM2, TGOLN2,
FXYD3, UTRN, MBOAT7, NSD2, TRPS1, FAF1, ERBB3, SMAD3, FLNA, ZC3HAV1, ARL15, SKA2, SLC38A1, TMEM164, LSM14A, TUBA1B, UBE2E1, FZR1, PHACTR2, PRC1, NSD1, GATA3, B4GALT1, TPM4, CYP20A1,
SPOPL, SFXN2, AVL9, NIPBL, SLC25A25, RHOBTB3, USP32, TFF3, NQO1, RPRD2, EVL, NPAS3, ECPAS, HUWE1, TLE5, PCED1B, KRT8, AMZ1, ANKIB1, SETD2, ARHGAP10, RDX, RAB22A, DOCK1, MCCC2,
THRB, GNA14, MTMR3, NCKAP5, ADGRG6, IGFBP4, SMURF2, HDGFL3, RNF115, DNMBP, ADNP, RPL37A, PTPRK, EXOC4, EEF1A2, MAP4K3, NINL, PKP4, BCL2, ASXL2, ZFR, KMT5B, SYTL2, MAP3K20, KANSL1,
HSPB1, ANKRD11, BMP7, HSP90AB1, ZMYND11, KYNU, CSNK1A1, PARD3B, NTN1, TOP2B, TENM3, RBM47, PLCB1, ATP9A, GNGT1, MBOAT1, TRRAP, METTL16, SCUBE2, DOCK6, COL4A5, TXN2, PARD3, CTTN, COX6C,
SRRM2, CARM1, ITGB4, CACNG4, TRIO, COA1, KIF13A, TPX2, ESR1, HDLBP, ANP32B, PTPRJ, CENPF, RNASE3, ZMYND8, MSI2, MACROH2A1, MAP3K1, KRT18, STRN3, MRPL13, TET2, ELOF1, CD151, PAWR,
TRIM56, ABCC5, MAP7, TMCC1, NFIB, XBP1, PPP4R3A, TMEM131, KRT19, QKI, PLXDC2, MIS18BP1, PDXK, KPNB1, SPTSSB, TRIM33, SIPA1L1, SMIM44, HACD2, TLK1, SLF2, SMARCC1, RGS3, AOPEP, AHNAK,
LGALS3BP, KCNK6, TMPO, N4BP3, PARD6B, SPATS2, CDC42BPA, RNF130, APBB2, MYH9, SEPTIN9, TBL1X, CTCF, NUCKS1, MTCL2, ATAD2B, YAP1, CXXC5, GPD2, N4BP2L2, FOXP1, RMND1, TOP6BL, PMEPA1, VCP,
EEIG1, TPD52L1, APPBP2, ACTR2, PTGES3, REV3L, CD63, MTDH, EPCAM, SHANK2, DENND1B, RBPMS, CELSR2, PDCD4, RPL10A, USP34, TCF25, MLPH, SLC24A3, LPP, FAM168A, TMED3, NT5C2, USP3, PIK3R1,
INO80, RGS6, PCDH7, S100A11, CTSD, MBTD1, CCSER1, NPEPPS, FANCI, RPS14, KMT2A, BAZ1A, BLTP2, YWHAZ, DIP2B, RACK1, SERPINA3, LDLRAD4, UBE2R2, SLC44A1, NUP210, NEBL, URI1, NECAB1, ADAMTS19,
PDS5A, TPD52, CCAR1, BRCA1, VAV2, TLK2, PGR, MYO1B, ADCY1, HNRNPUL1, SH3D19, MREG, HECTD1, SLX4IP, INPP4B, ATAD2, TMEM150C, PITPNC1, UGDH, PATJ, GNAS, MROH1, DNAJC5, NCOA2, LARGE1,
SNTB2, LRP10, TM9SF4, TUBB, NOS1AP, LPCAT1, FBXL17, PPP1R12A, SLCO3A1, ENO1, SVIL, NRG3, THSD4, NEK7, SPINT1, MED13, SPIDR, RAB31, CCDC170, AGR2, TMEM87A, AK1, EMP2, GSE1, MTA3,
LARP1, STAG2, PTMA, CREBBP, GTF2I, PIEZO1, EIF2AK2, ZHX2, SLC7A2, MDM2, RPS4X, EIF4G1, MED13L, CDC27, REEP5, PTPRG, TAF15, NRCAM, AGO2, HACD3, CCND1, GTF2IRD1, ATP8B1, ANO6, VPS72,
PDS5B, KDM3B, TMEM64, ZFHX3, DDX6, RHPN2, NRIP1, ERBIN, ABHD2, RBMX, ARID2, GPRC5A, AGPAT3, RSF1, DENND1A, PACS1, TOM1L1, SH3BP5, MYO5C, BMPR2, IGF1R, NMD3, ARID1B, TFF1, KRT80,
SHISA9, ALCAM, ATXN1, SET, PTPRF, IRS1, RPL7L1, IGFBP5, TOPBP1, CA12, ELP2, ANK3, GAPDH, TBC1D9, JARID2, RPL13A, LARP4B, GRHL2, IQGAP1, ASAP2, CELSR1, RPL15, NR2F2, SYNE2
